Uorfs open frames clock upstream, PMC5292584 (Table1)
Homo sapiens, Enrichr library Table Mining of CRISPR Studies

Study: PMC5292584
Set type: hits from tables of published CRISPR screens

Genes (13):
BHLHE40, BMAL1, CRY1, CRY2, DBP, NFIL3, NR1D1, NR1D2, PER1, PER2, PER3, RORC, TEF
